Gene set: MGS676 Human vast lat spinal cord injury day5 v day2 GSE21497
Species: Homo sapiens
Database: Enrichr library SysMyo Muscle Gene Sets
Study: GSE21497
Set type: genes differentially expressed in disease samples or models against controls
Resource: http://sys-myo.rhcloud.com/

Down-regulated or lower (87):
GOT1 TLN2 MDH1 AKR1B10 NPTX2 GADD45G ANKRD34A TUT4 RERE ZNF438 FABP3 DNAJB5 ANKRD2 KANK1 IVNS1ABP SSPN MYOM3 SLC38A2 AOX1 CNR1 ZBTB16 PPP3CC KCNB1 NUDT3 SORT1
CA3 PRKAG3 JARID2 PLIN2 CIMIP2B CYP4B1 COL6A3 TMT1A VLDLR PGAM2 LIX1L TMED5 PTGIS FIBIN DHRS7C DDIT4 SORBS1 TACC1 C1orf198 CDC37L1 ACTBP9 NID1 ACSL1 FABP7 F3
FKBP5 ECI2 DCN LAMA2 MAP1B UGP2 HOMER1 ADPRHL1 KIAA0040 IFNGR1 S1PR3 ZFHX4-AS1 LPIN1 ZNF385B NCOA3 LIFR PEX11A SLC19A2 DIO2 ACTN2 FADS1 NMRK2 MFAP5 LAMB1 DAG1
NFIL3 RASSF4 SRPX MYH7 ST3GAL1 MYL3 USP3 PPP6R3 COL4A1 MMP3 TBC1D8 RETSAT
